# pyrantel-5088

Organism: Homo sapiens
Source: Harmonizome dataset CMAP Signatures of Differentially Expressed Genes for Small Molecules
Set type: small molecule perturbation
Association: gene-small molecule associations by differential expression of gene following small molecule perturbation
Measurement: gene expression by microarray

Increased expression (97):
CNN1, GRM4, RBFOX1, ETV6, NF1, FOXN3, SOX10, SCARA3, ANGEL2, PTH1R, CSF1, IGHM, EPM2A, ALOX5AP, COL8A2, NEB, PRB4, PDE6B, TGFB1, RGS6, STRA6, CYLC1, TBCD, TECTA, KIT,
ARPIN, SIRT5, PMP2, VPS13A, FGFR2, ANXA2P1, GH1, PARVA, ICA1, SZT2, TK2, MGAT5, MFAP3L, N4BP2L1, PLEKHM1, ADGRL2, KCNMA1, PDIA2, PECAM1, COL8A1, AAMDC, PLEKHF1, KIDINS220, LEF1, GABRA5,
BBOX1, RGR, NR4A1, URB1, AGAP2, ELOVL5, SRSF7, CREBZF, ADGB, NPPB, GRIA3, DKKL1, OR10C1, PTGDR2, KDM8, ZNF235, CEBPD, AIPL1, SSX1, MUC2, BRF1, CD40, CLEC3B, TBC1D22A, LOX,
NCR2, HTR6, ITPK1, SPRR1A, CEND1, FRS3, ADORA1, SIGLEC8, SLC2A3, DLGAP1, MEGF9, ZFP36L1, ANKRD2, KLHL22, LINC00574, DNAJC4, EPYC, ATP6V0A2, IBSP, TMEM63A, ALOX12P2, DSCAM

Decreased expression (98):
GMEB1 ZNF230 KCNN1 ANKFY1 TRIM25 YPEL1 ZNF415 IRAK4 ERCC5 ZNF273 SLC25A10 PRMT7 DNMBP RPL23AP32 BEX4 CABIN1 CHM PRKG2 ZW10 BTD GATC DNAJC17 ASPSCR1 WDR76 USP32
ZNF408 EDIL3 ZNF322P1 ZNF671 TUBA3C MED15 SNX16 EPHA4 DENND4A BBS7 MGC12488 MAP9 SPRYD7 EGF CLN6 GTF2I B3GNT2 SPIN1 CBL STBD1 ARHGEF26 EFNA3 CDIP1 ALKBH4 EMSY
BICRA CDON CDK6 ABCC5 ANXA10 PDP1 ZBTB6 SYTL2 THBS3 CWF19L1 XYLT2 CCNT1 PTPN14 PBLD RPP25 FBXL7 EYA4 BAK1 SAMD9 MON1B BEX1 SOBP LRP3 R3HCC1L HDHD3
DNAL4 ACADSB FAM169A ZNF33B CDKN2D LMCD1 GDAP1 OSMR MTERF4 RANBP17 ARSJ ZCCHC10 SERPINB8 SLC14A1 SLITRK5 SMAD5 ADAM15 ETAA1 RRAGB PRKAA2 CSRNP3 GNA13 IFI6
